Organism: Homo sapiens
Source: Enrichr library LINCS L1000 Chem Pert
Set type: genes differentially expressed after treatment with a drug or compound
Resource: https://clue.io/

Up-regulated or higher (84):
CACNA2D2, ZNF821, SPAG7, CAPN10, ELAC2, GYG2, C1orf54, IQGAP1, AASS, HOMER2, ARHGAP22, PREPL, EXOG, TNFRSF11B, FRY, SPIDR, KLHL21, PPP2R5B, UTP14A, POU5F1P4, ARID3B, CCR1, GTF2E2, HUS1, DNAH6,
LDB1, PTPN21, CD3G, AMDHD2, HIGD2A, USP14, PTGES, ARHGAP19, DDAH1, FAM50A, KLHL23, CASKIN2, C11orf71, AKR1A1, ECEL1, AKIRIN2-AS1, CACNA2D3, KCNK7, LY75, RAD50, APOO, LAP3, FAM234B, RACGAP1, CTRL,
BAHCC1, KLRC3, FOXF1, PTPN22, PRCP, PTPRF, ARHGAP28, HNRNPA0, CYTH2, HNF4G, CHRNA6, TACR1, NUP93, ALDOC, CCDC59, GPR137, ALPK1, ARID5B, LDB3, TBC1D1, ATP2B1, COA1, NUSAP1, KRT5, NOTCH1,
AP2S1, ZNF862, PPFIBP2, PPBP, COL10A1, CPLX2, DLGAP1, CDK10, CARMIL1

Down-regulated or lower (63):
AAGAB, ABHD6, ADRB3, AFM, AKAP9, AKR1C1, ALDH18A1, ALDH6A1, ALPK3, AP1M2, ARPP19, ASS1, BBS7, BEX4, C3, CANT1, CCR4, CD164, CDC6, CLINT1, COASY, COPB2, CREBL2, DDX27, DNAJC4,
DOCK6, EFCAB14, EGFR, EID1, EML3, EPS8L1, FAM117A, FAM120A, FAM53B, GABPB1-IT1, GMDS, GZMK, HTR3A, IFI44L, IL6ST, ITGB4, KXD1, LYRM1, MELK, MNAT1, MPC2, NHLRC2, NOX1, NPAS2, NPEPL1,
NRAS, NRIP1, NT5DC2, PAK6, PHC1, PLP1, RAB31, RFC2, SIRAL2, SLC19A4P, SNAPC3, WASHC4, ZNF586

Set: CPC004 MCF7 6H-BRD-A68930007 (ouabain)-10.0
